Organism: Homo sapiens
Source: BioGRID ORCS
Library: Avana (CRISPRn, knockout, Cas9)
Format: Pool, negative selection
Genes scored: 17670
Analysis: CERES
Hit criterion: Score.2 (FDR) < 0.05
Study: Meyers RM (2017), PMID 29083409

Hits (1929):
TBC1D3C PSMB3 RAN RPL23 RACK1 WEE1 POLR2L SARS1 RPL37 RPS20 EIF2S1 RRM2 RUVBL1 PSMA6 YRDC KPNB1 ATP6V1B2 MYC BUB3 SS18L2 PSMB6 VCP RPL27 EEF2 PAFAH1B1
SNRNP200 WDR43 COPB1 CDC23 RPL18 ATP6V0C RPL9 MED11 PSMA3 PSMB5 POLR2I PRELID1 PSMD14 RPS29 RPS9 FARSB RRM1 CHAF1B SNRPB NIP7 PCNA WDR82 RPL12 RPS11 SNRPD1
LSM2 SOD1 NCAPG AIRIM RPL8 CDC123 CDC27 PWP2 POLR2J MAK16 LUC7L3 PSMD7 RPS6 CCT4 TXNL4A GINS2 CCT3 XRCC6 SPC24 POLE2 OSGEP CDC5L DONSON CDK7 RNPC3
KIF11 ZMAT2 NACA POLR1C NUP93 CIAO3 RPL4 XPO1 AARS1 PCBP2 SBDS SF3A1 MED30 H3C15 VPS25 TRMT112 PRPF19 GINS1 INTS11 FAU ESPL1 RPL10A EIF3G DDB1 SRSF7
UTP4 POLR3A ANKLE2 EIF3A PSMA1 WDR18 GUK1 POLR2A UTP15 GEMIN5 RPS3 PPWD1 NUP43 DDX49 HNRNPK RPL32 COPB2 RPA1 RPL7 NUDT21 DUT LTO1 YARS1 MASTL SF3B5
HSPA9 RPP21 SMC2 SF1 POLR2B CTCF NEDD1 LONP1 DAD1 ZBTB11 CDAN1 DDX56 DBR1 SUPT5H GTF2B RSL24D1 SNRPA1 SNRPD2 THAP1 DNAJC9 COPA ELP5 DHX37 POLR3K PSMA5
PUF60 DYNLRB1 TARS1 RRS1 EIF3CL DNAJC17 RPL5 GPN1 TRNT1 GTPBP4 PSMD6 NFS1 PLK1 BUB1B CPSF4 RPAIN MRPL21 RAD9A ETF1 RPLP0 PRPF8 RPS16 EXOSC8 DPAGT1 EIF5
YARS2 ELL SMU1 PRPF38B RPL11 SNW1 COPS5 PSMG4 CENPW DDX41 PFDN2 AFG2B DHPS EIF3E SUPT6H SRSF2 EIF4A1 NOP56 RBM8A SNAPC3 RFC3 CDCA8 ZNHIT2 TAMM41 SRBD1
CDC45 HAUS1 SNRPE SEC13 POLE CDC20 RNGTT RFC2 TSR1 MMS22L PCBP1 XAB2 RPAP1 TOP2A NUF2 PSMA2 NELFB TMED7 TRAPPC1 NCBP2 URB1 NEDD8 DTYMK RPL14 RPS25
EIF5A MTBP SF3B4 DTL ACTL6A CCND1 FCF1 SAE1 WDR74 CDC7 HSPE1 NOL9 CDC16 CDK1 ARMC7 ECD ATP6V1A NUP133 DYNC1I2 MFAP1 CIAO1 RPS17 COPS6 ANAPC11 UBL5
TAF5 GTF3A MED17 TXN BYSL WDR75 SNAPC1 MIS18BP1 AURKB TAF6 PSMD13 ARL2 CDC42 SF3B3 ERH RBM39 SMC4 RPS13 RBM25 ELP3 KARS1 LYRM4 TINF2 RPS24 POLR2C
TUBGCP2 RPS27A PSMC6 SF3A2 RBM22 PSMC5 PPP2CA BRIX1 RPS8 ATP6V0B POLR3H GSPT1 TBC1D3H EEF1A1 PSMA4 SFPQ NHLRC2 CKAP5 KANSL3 CPSF1 DDX47 EXOSC6 ZPR1 POLR2D RPL13
SYS1 ATP1A1 DHX8 RPL27A NOP16 RABGGTB RUVBL2 BRF2 COPG1 RPP40 LRR1 PRPF38A CLTC RPL24 DDX55 PSMA7 CENATAC KIN SNRPF ISCU TIMELESS CLNS1A INTS3 UBE2M DDX10
CCT2 SMG1 CWC22 POP5 NDC80 PSMB4 EMC3 NSMCE3 RCC1 ATP2A2 SNAPC5 DYNC1H1 NAA15 UBTF CHMP6 WNK1 NOP58 POLR3B TIMM10 TBCB MED26 SF3A3 EIF3H KIF18A PPP6C
TOMM22 POLR1A RPL6 NARS1 RPL31 TUBB ALDOA TCP1 SSU72 SRP54 MRPS23 ATP6V1F FNTB SNRNP25 SDE2 POLD3 XRN2 TAF1C NSF ELOB MTREX CENPK RPL19 SUPV3L1 RPS14
MED28 DDX54 MPHOSPH10 ANAPC2 CHAF1A RACGAP1 TERF2 RRP12 ALG11 CSTF1 CNOT3 NOL10 DCTN5 FMC1-LUC7L2 PDAP1 RSL1D1 TPX2 SRP14 NUS1 SNRPD3 BUD23 PELP1 COPS3 SNAPC2 SRSF3
EXOSC2 NRDE2 SNRPC USPL1 SAP30BP RPL36 SRSF1 COPS4 LSM7 RPL35 RBM17 RPA2 RPS15A SSRP1 PPP1R8 INTS5 CDK9 SASS6 ECT2 CAPZB TOMM40 AP2S1 PTPA PAK1IP1 PRIM1
PHF5A CCNA2 RPL7A CSNK2B TNPO3 NOP2 RABGGTA EIF3M INTS9 CHERP SBNO1 UBE2N MDN1 QARS1 HARS1 TONSL PDRG1 NIFK EIF3B POLR2E NOC4L IK NUP88 GTF2A2 BUD31
ELP6 TRAPPC3 PSMD4 NAE1 CDC6 FBL TAF8 NELFA HNRNPC ACTR1A CDT1 CENPN MIS18A PRPF31 INTS7 RPS19 TRAPPC4 MNAT1 RPS28 PFDN6 TRIAP1 KRI1 KIF23 PDCD11 WDR5
MRPL33 PFDN1 IPO7 VHL PSMC3 GAPDH HYOU1 VMA22 PHB1 HEATR1 PSMD3 TOPBP1 PPP2R1A TRRAP TOP3A POLR1B CHMP2A WBP11 PDCD2 EIF1AD ORC6 ZNF830 SNUPN SMARCB1 HINFP
YKT6 TFRC CHD4 CIAO2B GINS3 RPL26 MARS1 TICRR EIF3D DHDDS RRN3 CACTIN TUBG1 TBCC U2AF1 MED1 PMPCA CRCP MCM5 HAUS5 DCTN2 PRMT1 PMF1 EIF3I NUP214
RBBP5 PRELID3B DDX18 RPL23A YJU2 NOP10 RAE1 EIF2B2 ALG2 KTI12 RPS15 CRNKL1 SRP72 PSMD11 MTOR RPL17 BIRC5 USP8 GTF2E1 UBA2 PABPN1 DNM2 SLC39A7 NOC3L SPOUT1
SF3B1 ISY1 SEC61A1 RPS3A ACTR6 CCT5 PGS1 EMC7 GPN2 VPS41 BORA U2AF2 PPP4C POLR2F PDS5A SRRM1 NSA2 DARS1 RPL37A NRBP1 RAD17 BCLAF1 PAM16 MED4 SRSF11
MAD2L2 CHEK1 TARDBP OR4F4 VARS1 PSMB2 LSM8 RPS18 FAM86B1 C19orf53 RBBP4 ROMO1 SLU7 HAUS6 WDR12 WDR7 ELP1 GPN3 SEM1 DDX23 NRF1 TFIP11 RPLP2 GTF2H4 WDR1
CUL2 SNRNP70 THOC3 MCM2 RGPD6 DHX33 TERF1 GGPS1 TMA16 PRPF6 ARIH1 TRA2B CCT8 RPL18A CENPH FIP1L1 PSMG3 SNRPG RAD21 EIF2B3 SF3B2 SGF29 CCNH CSE1L PPP1R11
NMT1 EXOSC3 MED19 MED22 COX5A ST20-MTHFS NOP14 RFT1 NCAPD3 WDR3 CCDC86 TICAM2 RBBP8 H2BC11 DDX42 EXOSC4 PPP1R2 PCF11 SMN2 BRD4 NVL SYMPK CPSF2 SNRNP35 SLC7A6OS
NAA50 TUT1 USP7 METTL14 ATL2 RPS2 NCAPG2 ALG14 SOD2 PRC1 INCENP DENR AFG3L2 POLR2G SNIP1 MED6 SYF2 USP36 CHCHD1 SMG6 EIF4G2 USP5 NAT10 COG3 EFTUD2
GINS4 AQR ATP6V1G1 PAF1 FOXD4 MCM7 DCTN6 MRPS21 AQP7 THOC7 SMARCE1 RMP64 ILF3 GTF2A1 YEATS4 URI1 CHMP4B MDM2 SPC25 CNIH4 BMS1 NCAPD2 DDX19A NLE1 NUTF2
NUP107 CARS1 SNU13 IPO9 AHCTF1 CDK2 OIP5 WDR55 METTL16 CCDC59 KRR1 SDHD MED7 SOX10 MRPS11 CIAPIN1 ANAPC4 SART3 LSM3 LRPPRC CDC40 DDX51 PSMD12 DHX15 WDR77
MED8 GARS1 COX7C TUBGCP4 BRF1 CFAP298 PAXBP1 DDX27 UTP20 RAD51D SUPT16H RRP15 SRSF10 MTPAP TANGO6 VIRMA NCBP1 UTP11 PI4KA EPRS1 SNRNP27 TRAPPC8 MRPL57 UBR4 AURKA
UPF2 TAF7 PSMD1 XPO5 COPS2 SCFD1 SNAP29 PPAN UFD1 NUP205 NMD3 CHMP5 IMP3 PPA1 COX17 PIK3C3 SLC25A3 YEATS2 DDX6 SRFBP1 GRPEL1 PES1 PRPF4 ACTR10 RPN1
ZBTB35 PSMG2 INTS6 PPP1R10 RPAP2 MVD PSMC1 IPO11 ISCA2 MRPL10 TXNRD1 EXOSC1 RFC5 INTS4 POLR2K NOL6 TIMM13 PPM1G ACTR2 PPIL4 CHCHD4 HDAC3 TPR MRPL27 NOB1
TRAIP ATR DNAAF10 EPC2 NDUFAB1 CDK4 MRPL43 RPL38 WDHD1 MRPS28 PELO PMPCB RTCB LETM1 TUBGCP5 RPP30 TOMM20 MED9 MRPL54 CYC1 ARCN1 GPS1 EEF1G ABHD11 MMS19
COPS8 RPL15 CEP43 MRPL53 TPRKB FEN1 NDOR1 PKM HYPK VPS33A EIF6 IARS1 POLR1F RBM19 PNKP PYM1 RNPS1 ELOA3BP TRAPPC11 EEF2KMT ALG1 MAT2A SCAP ESS2 RNMT
ESF1 NFYC VPS13D SKP2 MVK RBM48 NXF1 DNAJC11 PLK4 CYCS MCM4 PTPN23 EIF4E PRMT5 PPIL1 SKIC8 ALG12 MRPL18 SEH1L METTL3 TPI1 EXOSC5 TTC27 XRCC3 METTL17
CPSF3 HARS2 EP300 RPF2 LSM6 GNL2 RAD51 IMP4 UBA3 EXOSC7 UQCRFS1 RPS5 PLA2G10 RPL3 NOTCH2NLA DDX20 CSTF3 TMEM201 CNOT9 LSG1 NPAT PSMD2 SMNDC1 EIF4A3 MRPL12
ZMAT5 FARSA EBNA1BP2 INTS1 E2F6 CMPK1 MRTO4 POLR1E AVEN PPP1R7 RNF168 POLA2 CEP152 SIN3A KCMF1 BUD13 PPIH THOC1 EFL1 MRPL41 HSPA5 SURF6 GMPPB SENP6 NUDT4
WARS1 WDR48 VPS18 COPZ1 SRSF6 PTCD3 NDUFS5 SMG5 RPF1 TAF10 GLRX5 EP400 UTP23 MOCS3 DCLRE1B KEAP1 INS LTV1 PPP1CA EEF1B2 EIF2B1 NDC1 ANAPC5 UQCRH PGD
CTU2 BRAF ERCC2 PTBP1 UBE2L3 ABCE1 DNM1L RBM14 PPP4R2 MRPL38 STX5 CMTR1 TBL3 MRPL4 MARS2 MCM3AP EIF3F RTRAF SRP19 CTDP1 RPL34 GGTLC2 IPO13 SEPSECS EWSR1
NUDC ICE2 POLR3F LCMT1 UPF1 KATNB1 DNAJC8 DSN1 TTC1 HSPD1 HIRA RPL36AL RBMXL1 SON NUP155 VCPIP1 HNRNPH1 DICER1 GEMIN6 GMPS H2BC13 NOL8 RPA3 SDF2L1 MRPL39
ACIN1 RBM15 INO80 RUMY2 NAPA PSTK COASY SAP18 DHFR PNPT1 CLP1 PCID2 XRCC5 MAD2L1 TMED2 STAMBP RPS7 KAT8 ZNHIT3 DMAP1 RPLP1 DDX21 FXN DPH3 ANKRD20A2P
UTP3 RBAK-RBAKDN TTK PSMC2 CCDC174 ATP5F1C GFM1 GTF2E2 JAZF1 SMC3 MRPS5 RPE MRPS7 HNRNPL DDX24 AP2M1 SUMO2 CCNK RPS23 CENPA YBX1 MRPL55 RPS12 CDIPT ANAPC1
REV3L CWF19L2 MRPS34 TSPYL5 ADAT2 SART1 CPSF6 AARS2 ADRM1 VPS28 NUCLEOLIN MRGBP CTR9 PHAX TDP2 UBE2I NUP98 RIOK1 EIF4B COPE TSC22D2 NOL12 PPIA MRPS26 HSPA14
MYO1H SRCAP TTC4 CEBPZ UQCRC2 TTI1 KIF20B TBCA RPL41 EXOSC10 TMEM258 TTI2 INTS15 POLR1H SKA3 ATP6V1E1 CHORDC1 CUL1 TOE1 SRPRA MEPCE DIS3L HMGCS1 RBM28 PYROXD1
TEX10 KXD1 POLR2H HAUS4 DYNLL1 OSTC PRPF40A STRAP RPL7L1 EMC1 TAF2 MRPS22 SPATA31A6 INTS12 HNRNPM SUGP1 RTTN PSMB1 PEA15 DDX11 GTF2H3 CNOT1 MRPL15 EIF1 LCE1C
URM1 BARD1 SGO1 KRABD5 U2SURP SHQ1 CRKL FBXW11 VMA12 TSEN54 SNRNP40 CDC73 CDC37 RPUSD4 RRP1 MED10 NUP54 DDOST UBA5 PWP1 NUP62 IARS2 PLRG1 RPAP3 RPS27
BANP CDCA5 METAP2 ZNG1B MRM2 RANGAP1 PRDM10 MRPL16 CTNNBL1 GRWD1 POLD1 BOP1 CINP PKMYT1 RITA1 PPP2R2A NPM1 POLR3C EMC4 CRLS1 CENPT ACTR8 NUDCD3 RPSA MRPS16
PHF12 TRAPPC5 TIMM44 POTEG MRPS18B LENG8 TSLIG3B SNRPB2 NUP85 CCNB1 EIF4G1 DDX46 CFDP1 DOHH DR1 TUBE1 RPL28 TYMS TAF6L WDR70 PHF23 SPCS3 GLE1 PSMG1 GEMIN4
GFER AAAS DIS3 RTF1 ADSL LSM11 PALB2 MRPS6 PREB RPS21 GSTT2B ATP5MF TEDC1 TRMT5 AFG2A NUP37 MZT1 EIF2B4 ATP6V1D OTOP1 SARS2 INTS8 NDUFB6 UQCRC1 PSME1
CS FERMT2 PABPC1 NDUFB4 ATP5F1E ABCF1 ARMC5 VPS51 EARS2 PPP2R3C GCN1 EIF2S2 ZNG1E LARS1 AKIRIN2 MCMBP NPLOC4 KANSL2 PRPF3 RIOK2 SEPHS2 EXOC5 SRRT PFDN5 TLN1
RPP14 DCTN3 NOP9 ATP5F1B NCAPH POP7 TIPIN HAUS8 TFAM LSM4 HJURP SINHCAF SEC61B TIMM9 SPCS2 C1D UBC GTF3C1 TUBGCP3 ARGLU1 NDUFAF7 MRPS27 BCS1L PPA2 FANCF
COA7 KLC2 NEMF NPIPA1 GBF1 ZNF492 HAPSTR1 ATP6V1H SNF8 LARS2 GTF3C6 ZNF407 FBXO5 BDP1 AK6 KNL1 RNASEH2C NUBP2 CEP131 ANAPC13 CAND1 SEC16A TSG101 NOM1 RPRD1B
CDK11A 729574 SLC22A17 HSD17B12 DPH1 STON1-GTF2A1L H2BC6 E4F1 AGAP6 PPIL2 AHCY DDX5 ARGFX COG2 TARS2 CEP192 DPH6 ATP5F1D ELOA ZFP36L2 RHOQ KDM8 H2AC12 AATF CLSPN
TAF3 RANBP3 MITF OR11H1 TUBA1C KAT5 UBR5 TEDC2 UBE2D3 EXOC3 AASDHPPT MTRNR2L8 NAA35 SACM1L IFITM2 RNF20 TSFM DNAJA3 H2AC20 NSMCE1 TBCD DHX9 ZBTB17 TAF4 PPP1R15B
BCL2L1 UQCRQ RNF8 ELP2 FARS2 KDM2A MED21 LRRC37A3 RPTOR SPDYE2 PUM1 TMEM167A KANSL1 WASHC3 RMI1 NSUN4 ZNF676 MED29 COX6C CHTF8 ADNP IFITM3 CDK6 USP10 RCOR1
APC DRAP1 RFC4 MRPL9 NUP35 GTF2F2 CARM1 LINC03124 CHMP7 NUBP1 DROSHA BANF1 SETD1B SP2 ZEB2 POLD2 MRPL14 INO80B NELFCD MIPEP ZC3H18 ANKRD49 SREK1 PIK3R4 EPOP
YPEL5 TWNK GRB2 UFM1 MLST8 TOP1 HNRNPU H2BC4 MRPS14 ZNF559 MRPL32 LYRM2 PTMA ZNHIT6 SKIC2 ZNF622 EMC2 CABP4 H3-3A GET3 H2BC14 GOLGA8K UTP25 NHP2 BRCA1
TPT1 PAX3 ZNG1C GLRX3 CDC26 POP1 ISG20L2 XRN1 MRPL13 ILF2 RARS2 H2AZ1 INTS14 EIF3J NUP160 RPS19BP1 PTPMT1 NPEPPS TUBA1B PHB2 GTF3C5 EIF2B5 BPTF SERF2 DAP3
NBPF3 PABIR1 GNB1L THOC5 DDA1 DNTTIP2 ZWINT HEMK2 ZNF207 CHD1 H3C13 ZC3H8 SEC61G TBCE TEPSIN VMP1 GATAD2A CACNB3 KRT17 SH3PXD2A UBIAD1 NCAPH2 YTHDF2 KAT7 LSM12
RPN2 ING3 URB2 SGCE OGFOD1 UFL1 TACC3 FAM25G OPA1 CXXC1 TKT ETV5 YME1L1 PAICS ZNF816-ZNF321P FDPS SLC39A10 POLG2 ASF1B KRTAP4-2 PSMB7 MAX MRPS9 MCM3 CAB39
KIF2C ZNF468 DNAJB6 SSBP1 MCM6 PNN NAA25 FASTKD5 SMC5 VPS29 SMARCA4 DAZAP1 BORCS5 CHMP1A VPS45 UTP18 MRPL49 BUB1 LARP1 CNN2 POGZ HSF1 NFYB COX5B FNTA
NDUFA11 MRPS24 POLRMT RCL1 RPP38 LIF SPDL1 H3-5 RNF40 SDHAF1 GAK EHMT1 IDH3A POLR3E NAF1 DDX59 NSD1 SPDYE1 ANAPC15 RASA4 LEO1 NDUFA8 PDE4DIP MED25 PRKRA
PDE12 DPPA5 HEATR3 MRPL45 PFDN4 CEP97 HLA-C CASC3 INTS2 BRD2 WBP1 BCAS2 BTAF1 POU5F1B MED31 SSBP3 HMGCR RBM42 UQCRB DFFB VEZT NUP153 ATRIP SRP9 FAM133B
KRTAP5-7 DNAJC13 ZNF687 SFSWAP FRG2 CKS2 ARFRP1 CYB5R4 CEP78 ARHGEF7 NOL7 FRG1 STX18 MFN2 DGCR6L NR2C2AP PARN SLC25A22 RAC3 ZCRB1 NDUFAF8 TIMM29 YAE1 PRORP MAPRE1
DPY19L2 COQ5 MOG GTF2H1 H2AC4 OTUD6B TAF1B MRPS35 TBP NOC2L ALG1L1P CTDNEP1 CDCA3 NFATC2IP ARPC4 FOXD4L6 GOLGA6A RNF4 CNOT2 CCP110 TRIM49C TIMM23 RNF26 MAML2 RCC1L
ATF4 TIMM22 YY1 ELAC2 SF3B6 INTS10 MED15 MST1 MIB1 RPL30 SCD MYBBP1A MRPL40 HECTD1 C1QTNF4 DDX39B SAP130 SDHC TGS1 ZNF574 IMPDH2 CLK2 OR4F21 THAP12 ZMYND8
ICE1 THAP11 CTPS1 TADA1 LTB4R2 TSC2 SETD1A AAMP MRPL47 QRSL1 TFB2M PSMC4 ELOC METAP1 TAF1D THG1L NUP188 ARHGAP11A GRSF1 CCDC78 CLPS GALP NGLY1 WDR83OS DET1
HAUS3 GTF2H2C POLG CENPX SPRTN MAPK1 SNAPC4 BRIP1 AP1G2 STAT5A GOSR2 NDUFB8 PFN1 NDUFAF3 NDUFA2 H3-3B H1-2 HMGB1 ESRRA ZFP69B TFDP1 PRODH MCM10 PGAM1 NPIPA5
LSM5 BRCA2 CEP85 CWF19L1 C1QBP ZMIZ1 MRPL1 MRPS30 RSRC2 MAU2 ACTR5 RRP9 MRPL2 ATP5ME CDIN1 WDTC1 NBAS KRT8 TP53RK UBXN4 ZBTB7A SRP68 MRPL44 DOLK FDXR
MOK SLX1A NOP53 AHCYL1 POP4 MYBL2 NDE1 COX15 DBF4 NDUFB9 ACLY PLGLB2 YPEL1 SDHB UNC50 DHX16 SETDB1 ZNF763 PPARGC1B ZFC3H1 NCLN TUFM DNAJA1 THOC6 TSEN2
SKP1 LINC02875 STIL HNRNPCL1 FOXK1 GRAP2 MRPS12 DPH2 NDUFS2 RREB1 MRPL22 EXOC8 SLIRP NDUFB7 CFD GTF3C4 SIGLEC14 ANKRD52 CHTOP UBAP1 CDH2 DDX1 SLC35B1 MRE11 MTG2
HMGA1 GAR1 GNAQ SNRNP48 NCOA4 PDCD5 TMEM240 YJU2B LDLR METTL1 MRPL28 SPRR2G ANKS6 SLC7A5 CCNL1 DHX36 HOXC10 ENO1 SYT5 CIAO2A ZNF253 TUBD1 OR2T5 DHODH BNIP1
VRK1 ORC1 MRPL34 SERBP1 IRS2 ZFAND5 COA5 MKRN1 PRRC2A NDUFS8 DRG1 RTF2 CHCHD2 WDR25 FNBP4 NSMCE2 ZZZ3 RANBP2 TXNL4B ZGRF1 ADAT3 SNED1 SCAF1 GTF3C2 UBQLN4
RAB11A TUBB8 CSNK1A1 TUBB4A ALYREF NACC1 NELFE HMGN2 CTC1 KRTAP9-4 MED20 MED18 CPNE7 NDUFAF1 NDUFB10 PPP1R12A OR4K1 SNAP23 NPIPB5 PAGR1 SMC6 PNO1 COL9A3 CTNNB1 MT1H
MRPS25 ELAVL1 WAC CCT6A NAA30 GADD45GIP1 RFC1 CCDC9 BCCIP RRP7A PTCD1 BAZ1B EPN3 COQ2 MIDN SNRPA FBXO47 PEX26 UBE2E3 TUSC2 RNASEH2A MCEE COQ4 ACD AKIRIN1
VPS35 JMJD6 DAXX PPIAL4D CNPY2 GOLGA6L1 RAB4A POC1A CRIPTO KRT10 SLC25A10 RAB7A VARS2 SLC25A18 DPM2 POLR3D FAF2 DXO NEK1 PPRC1 CHKB RAC1 NKAPD1 HSD11B1L ELOF1
NOLC1 ABHD17A NFATC2 KPNA2 TELO2 PSMF1 MRPL20 OVOL2 AGBL4 ARL4D SDHAF2 PARS2 UPF3A SARNP HAPLN2 HSPE1-MOB4 PAQR6 WDR54 HNRNPA0 NBPF15 PDK2 ARHGAP11B HCRTR1 CENPF FOCAD
ZC3H10 ASF1A PPP6R3 CHTF18

Screen: Cell-essential genes in COLO 679
To identify gene hits at an FDR < 0.05, ORCS estimated FDRs for the CERES Avana dataset using customized gold-standard positive and negative sets of genes. The custom positive set included genes essential in at least 90% of cell lines in both the CERES Avana dataset (PMID:29083409) and the 10 lines included in Bertomeu et al. (PMID:29038160). The custom negative set included genes essential in zero cell lines from one of the two datasets and in <=10% of the other dataset.
Cells: COLO 679 (Melanoma Cell Line)
Setup: Timecourse, 21 Days
Phenotype: cell proliferation
